# midecamycin

Organism: Homo sapiens
Source: DSigDB
Evidence: expression signature from Connectivity Map microarrays

Down in HL60 cells (238):
ACP1, ADGRA2, AIF1, AIFM1, ALG6, AP3D1, API5, ARFGEF2, ARHGDIB, ARL6IP1, ARPC2, ASXL1, ATF3, ATP6V0E1, AURKAP1, BAZ1A, BID, BRF2, BUB3, C6orf62, CASP1, CBX3, CCDC91, CD164, CEP85,
CES3, CHPT1, CHTOP, CIT, CLASP2, CNOT7, COX15, CRYZL1, CSF2RB, CZIB, DCPH1, DCTPP1, DDX18, DDX19A, DDX21, DDX24, DDX28, DHCR24, DHFR, DMAC2, DPM2, ECHDC1, EEF2, EIF2AK1, EMP3,
EOLA1, EOLA2, ERCC5, ERMP1, FAF1, FAM111A, FAR2, FNTA, FUT4, FXN, GCSH, GDE1, GGNBP2, GINS2, GMFB, GMIP, GPHRA, GPHRB, GPI, GTF3C3, H1-10, HARS2, HGF, HLA-C, HLA-G,
HMBOX1, HMGB2, HMGN3, HMGXB4, HNRNPA3, HNRNPDL, HNRNPUL1, HOMER3, HSPA14, IARS2, IFI16, IFNGR1, IFRD1, IGHMBP2, IP6K2, ITFG1, ITGA4, LAMP2, LAPTM4B, LAPTM5, LASP1, LDLR, LUC7L3, M6PR, MAD2L1,
MARCHF7, ME2, MED17, METTL5, MFSD1, MIR1178, MIR21, MIR636, MORF4L2, MRPL40, MRPS17, MRS2, MTDH, MTG1, MTIF2, MTMR3, MTRR, NAAA, NADK, NAV3, NBPF1, NBPF10, NBPF11, NBPF12, NBPF15,
NBPF7P, NBPF8, NBPF9, NDUFA3, NDUFA6, NFS1, NMI, NOLC1, NUDT21, NUP54, PARK7, PBRM1, PDCD6IP, PGLS, PLEKHO2, PNP, POLR2G, POLR3C, PPFIA1, PPIH, PRELID3B, PRKDC, PRMT1, PRORP, PRPS2,
PRR14, PSMA3, PSMA6, PSMB3, PTPN12, PUDP, PUF60, PURA, PWP1, PYROXD1, QTMAN, RAB14, RAB3GAP2, RAB4A, RABGAP1L, RAD21, RANBP6, RANBP9, RAP2C, RBM38, RBMS1, RBMX, RHEB, RNGTT, RPL10,
RPL30, RPS6KA3, RTRAF, SACS, SAT1, SCAMP2, SEC63, SESN1, SF3B1, SFXN3, SHC1, SKP1, SKP2, SLC1A4, SLC38A2, SLC43A1, SMAD2, SNORA70, SNORD61, SNRNP25, SNRPB2, SNU13, SNX4, SNX5, SON,
SPEN, SPG21, SPHAR, SQLE, SRP9, SRPK1, SRSF2, SRSF6, STX3, TAX1BP1, TBC1D22A, TBC1D31, TBK1, TBPL1, TENT5A, TFAM, TFDP2, TIPRL, TLN2, TM2D3, TMED2, TMEM165, TMEM223, TPD52, TRAM2,
TTI2, TUBGCP3, TYMP, UBE2D3, UBE2E1, UQCRQ, USP1, VMP1, WDR37, XRCC5, YWHAB, YWHAQ, ZCCHC8

Up in HL60 cells (176):
USP2, SCUBE2, PIK3R3, KIR2DS2, LIMD1, NOP14-AS1, AKT2, NFX1, NCAM1, ADGRF5, NBR2, NPPC, KDM4C, HOXD13, TLE3, MAN1A2, MPZL1, HTR2A, WWC1, MIR600, RAB6A, TMEM238L, GRM1, DNAJB2, RHOD,
ANKRD13C-DT, TWF1, TM4SF4, TTC3P1, JAK2, TM2D1, TTC3, P3H3, MCM3AP-AS1, KIR3DL3, ANKFY1, RPS6KA6, DEPDC1, KCNJ14, ZC3HAV1, CPT1B, TRA2A, DERL2, MAPK11, EDRF1, SPINT2, NT5M, RPLP2, KIR2DS1, CPT1A,
KIR2DS4, RABL2A, KLF4, FAM110B, EXT2, CDC37L1, TASP1, RNF8, OBSCN, SNX19, TTLL4, SSBP3, KIR2DS3, TCP11L1, SMAD3, FUT3, NR4A2, STAT2, EIF4E, S100A13, GRIA2, IFI6, IL1A, PIP5K1A, EEA1,
MUC1, HHIPL2, UGT1A8, CERNA1, ZNF549, IRX5, GCA, CD58, IFI44, P2RX2, CCDC15, HTR1F, TOGARAM1, ZNF224, UGT1A9, TSKS, GCHFR, CD36, MXD1, LOC729966, SBF1, RABL2B, ZNF202, MTO1, N4BP2L2,
PAQR6, ERLIN2, SLC22A1, CYP2C8, INHBC, NECTIN3, ZNF702P, P2RY13, ID3, SPOCK1, WFS1, RIN2, EWSR1, RAD51B, CBX2, PTGDR2, ARSD, INSL3, MAPK13, LINC00965, CSNK1G3, FZD5, PSTPIP1, TRIM66, PAPPA2,
UCN, NPY2R, ZNF268, ELOVL2, PDGFA, TLR4, DNAJC3, MIR600HG, USP6NL, NOS3, DKKL1, ANXA4, KANK2, DDX11, RIGI, TMEM45A, THSD4, MARCHF2, PDE4C, INPP4A, PTPRO, ZNF506, DKFZP434C153, IL5RA, CHKB-CPT1B,
MAP4K5, SH2D1A, LCN2, NOD2, MAP7, SETD4, ZNF343, SYT12, PCMTD2, ATP6AP2, ZNF239, CD59, AIF1, TMEM268, SLC22A17, ZNF696, NRP1, PRAMEF11, ARHGAP44, CAMSAP2, STXBP1, RAB2A, POLR1HASP, RNF144A, SSX2IP,
METTL16

Down in PC3 cells (6):
CANX, PHTF2, RDX, SKP2, TBL1XR1, YWHAE

Up in PC3 cells (1):
ENO1
